Topotecan (hydrochloride)_NCI-H460
Homo sapiens, Harmonizome dataset Tahoe Therapeutics Tahoe 100M Perturbation Atlas

Topotecan (hydrochloride) perturbation in NCI-H460 cell line (Tahoe Therapeutics)

Set type: drug perturbation
Association: gene-drug perturbation associations by differential expression of gene following drug perturbation
Measurement: gene expression by RNA-seq

Increased expression (100):
- GBE1 (1,4-alpha-glucan branching enzyme 1)
- MCL1 (MCL1 apoptosis regulator, BCL2 family member)
- FN1 (fibronectin 1)
- EEF2 (eukaryotic translation elongation factor 2)
- PRELID2 (PRELI domain containing 2)
- SPAG9 (sperm associated antigen 9)
- DDIT4 (DNA damage inducible transcript 4)
- SPTBN1 (spectrin beta, non-erythrocytic 1)
- FAM13A (family with sequence similarity 13 member A)
- CXCL8 (C-X-C motif chemokine ligand 8)
- OGA (O-GlcNAcase)
- HSPA8 (heat shock protein family A (Hsp70) member 8)
- NAMPT (nicotinamide phosphoribosyltransferase)
- NPM1 (nucleophosmin 1)
- ESYT2 (extended synaptotagmin 2)
- EEF1A1 (eukaryotic translation elongation factor 1 alpha 1)
- KMT2E (lysine methyltransferase 2E (inactive))
- FLNB (filamin B)
- HELZ (helicase with zinc finger)
- TPM3 (tropomyosin 3)
- CTBP2 (C-terminal binding protein 2)
- ERRFI1 (ERBB receptor feedback inhibitor 1)
- FMNL2 (formin like 2)
- CRIM1 (cysteine rich transmembrane BMP regulator 1)
- TNIP1 (TNFAIP3 interacting protein 1)
- CAMTA1 (calmodulin binding transcription activator 1)
- HSP90AB1 (heat shock protein 90 alpha family class B member 1)
- PDGFA (platelet derived growth factor subunit A)
- GPRC5A (G protein-coupled receptor class C group 5 member A)
- NUP58 (nucleoporin 58)
- PPFIA4 (PPFI scaffold protein A4)
- SLC2A3 (solute carrier family 2 member 3)
- MDM2 (MDM2 proto-oncogene)
- EZR (ezrin)
- HNRNPU (heterogeneous nuclear ribonucleoprotein U)
- FTH1 (ferritin heavy chain 1)
- BTAF1 (B-TFIID TATA-box binding protein associated factor 1)
- HIVEP2 (HIVEP zinc finger 2)
- TRIO (trio Rho guanine nucleotide exchange factor)
- DYNC1H1 (dynein cytoplasmic 1 heavy chain 1)
- AGFG1 (ArfGAP with FG repeats 1)
- UBA6 (ubiquitin like modifier activating enzyme 6)
- FLNA (filamin A)
- HOOK2 (hook microtubule tethering protein 2)
- RPL3 (ribosomal protein L3)
- DDX3Y (DEAD-box helicase 3 Y-linked)
- SMOC1 (SPARC related modular calcium binding 1)
- NGLY1 (N-glycanase 1)
- SOD2 (superoxide dismutase 2)
- KDM3A (lysine demethylase 3A)
- ANXA5 (annexin A5)
- KMT2C (lysine methyltransferase 2C)
- NBAS (NBAS subunit of NRZ tethering complex)
- NCOR2 (nuclear receptor corepressor 2)
- HNRNPA2B1 (heterogeneous nuclear ribonucleoprotein A2/B1)
- BZW1 (basic leucine zipper and W2 domains 1)
- DNAJC5 (DnaJ heat shock protein family (Hsp40) member C5)
- DENND1A (DENN domain containing 1A)
- MYH9 (myosin heavy chain 9)
- KDM6A (lysine demethylase 6A)
- TNFAIP3 (TNF alpha induced protein 3)
- EIF3A (eukaryotic translation initiation factor 3 subunit A)
- CHD1 (chromodomain helicase DNA binding protein 1)
- AGAP1 (ArfGAP with GTPase domain, ankyrin repeat and PH domain 1)
- GFPT1 (glutamine--fructose-6-phosphate transaminase 1)
- EPB41L3 (erythrocyte membrane protein band 4.1 like 3)
- BNIP3L (BCL2 interacting protein 3 like)
- FNIP1 (folliculin interacting protein 1)
- SUCO (SUN domain containing ossification factor)
- NFE2L1 (NFE2 like bZIP transcription factor 1)
- PPP1R15A (protein phosphatase 1 regulatory subunit 15A)
- ANXA1 (annexin A1)
- RABGEF1 (RAB guanine nucleotide exchange factor 1)
- CDC73 (cell division cycle 73)
- AUTS2 (activator of transcription and developmental regulator AUTS2)
- EIF4B (eukaryotic translation initiation factor 4B)
- MAFK (MAF bZIP transcription factor K)
- DSCAM (DS cell adhesion molecule)
- EIF4H (eukaryotic translation initiation factor 4H)
- CHD1L (chromodomain helicase DNA binding protein 1 like)
- PSME4 (proteasome activator subunit 4)
- ITPRID2 (ITPR interacting domain containing 2)
- NCKAP1 (NCK associated protein 1)
- HSPA9 (heat shock protein family A (Hsp70) member 9)
- ZC3H11A (zinc finger CCCH-type containing 11A)
- BHLHE40 (basic helix-loop-helix family member e40)
- MGAT5 (alpha-1,6-mannosylglycoprotein 6-beta-N-acetylglucosaminyltransferase)
- NCAM1 (neural cell adhesion molecule 1)
- MAP4K4 (mitogen-activated protein kinase kinase kinase kinase 4)
- TMSB4X (thymosin beta 4 X-linked)
- APP (amyloid beta precursor protein)
- UBAP2L (ubiquitin associated protein 2 like)
- COPA (coat protein complex I subunit alpha)
- ATP13A3 (ATPase 13A3)
- DNER (delta/notch like EGF repeat containing)
- ANKRD11 (ankyrin repeat domain 11)
- SUPT6H (SPT6 homolog, histone chaperone and transcription elongation factor)
- MYO10 (myosin X)
- BRWD3 (bromodomain and WD repeat domain containing 3)
- SDK1 (sidekick cell adhesion molecule 1)

Decreased expression (100):
- GAPDH (glyceraldehyde-3-phosphate dehydrogenase)
- PDE4D (phosphodiesterase 4D)
- CD55 (CD55 molecule (Cromer blood group))
- CDH11 (cadherin 11)
- TMSB10 (thymosin beta 10)
- GDA (guanine deaminase)
- VIM (vimentin)
- FTL (ferritin light chain)
- SMYD3 (SET and MYND domain containing 3)
- TXNRD1 (thioredoxin reductase 1)
- RPLP1 (ribosomal protein lateral stalk subunit P1)
- PSD3 (pleckstrin and Sec7 domain containing 3)
- COL5A2 (collagen type V alpha 2 chain)
- CYP1B1 (cytochrome P450 family 1 subfamily B member 1)
- SLC7A11 (solute carrier family 7 member 11)
- SPOCK1 (SPARC (osteonectin), cwcv and kazal like domains proteoglycan 1)
- RPS6 (ribosomal protein S6)
- RPL35A (ribosomal protein L35a)
- NALF1 (NALCN channel auxiliary factor 1)
- ZC3HAV1 (zinc finger CCCH-type containing, antiviral 1)
- PLCB1 (phospholipase C beta 1)
- COL8A1 (collagen type VIII alpha 1 chain)
- MAML3 (mastermind like transcriptional coactivator 3)
- MT2A (metallothionein 2A)
- PDE10A (phosphodiesterase 10A)
- RPL31 (ribosomal protein L31)
- SEMA3A (semaphorin 3A)
- S100A6 (S100 calcium binding protein A6)
- RPS23 (ribosomal protein S23)
- PLEKHA5 (pleckstrin homology domain containing A5)
- ADAMTS6 (ADAM metallopeptidase with thrombospondin type 1 motif 6)
- RPLP0 (ribosomal protein lateral stalk subunit P0)
- ASH1L (ASH1 like histone lysine methyltransferase)
- RPS24 (ribosomal protein S24)
- RPS19 (ribosomal protein S19)
- EFNA5 (ephrin A5)
- RPL34 (ribosomal protein L34)
- TPT1 (tumor protein, translationally-controlled 1)
- PBX1 (PBX homeobox 1)
- ANTXR1 (ANTXR cell adhesion molecule 1)
- RPLP2 (ribosomal protein lateral stalk subunit P2)
- PALLD (palladin, cytoskeletal associated protein)
- HSPA5 (heat shock protein family A (Hsp70) member 5)
- NPAS2 (neuronal PAS domain protein 2)
- SLC39A8 (solute carrier family 39 member 8)
- PABPC1 (poly(A) binding protein cytoplasmic 1)
- RPS8 (ribosomal protein S8)
- SLC7A2 (solute carrier family 7 member 2)
- PDE7B (phosphodiesterase 7B)
- RPL12 (ribosomal protein L12)
- RPS29 (ribosomal protein S29)
- RTN1 (reticulon 1)
- TM4SF1 (transmembrane 4 L six family member 1)
- RPS13 (ribosomal protein S13)
- PDE3A (phosphodiesterase 3A)
- RBMS3 (RNA binding motif single stranded interacting protein 3)
- RPS14 (ribosomal protein S14)
- RPS21 (ribosomal protein S21)
- SERPINE2 (serpin family E member 2)
- BCAS3 (BCAS3 microtubule associated cell migration factor)
- VDAC1 (voltage dependent anion channel 1)
- PTGR1 (prostaglandin reductase 1)
- RPL36A (ribosomal protein L36a)
- ENO1 (enolase 1)
- SLC38A2 (solute carrier family 38 member 2)
- RPL23 (ribosomal protein L23)
- NCOA7 (nuclear receptor coactivator 7)
- RPS27 (ribosomal protein S27)
- DST (dystonin)
- SRGN (serglycin)
- ASPH (aspartate beta-hydroxylase)
- RPL36 (ribosomal protein L36)
- CSGALNACT1 (chondroitin sulfate N-acetylgalactosaminyltransferase 1)
- BPTF (bromodomain PHD finger transcription factor)
- RPS27A (ribosomal protein S27a)
- S100A10 (S100 calcium binding protein A10)
- JMJD1C (jumonji domain containing 1C)
- PFN1 (profilin 1)
- P3H2 (prolyl 3-hydroxylase 2)
- NRCAM (neuronal cell adhesion molecule)
- KIAA0825 (KIAA0825)
- RPS25 (ribosomal protein S25)
- SLC25A5 (solute carrier family 25 member 5)
- VCL (vinculin)
- NUCKS1 (nuclear casein kinase and cyclin dependent kinase substrate 1)
- ANK3 (ankyrin 3)
- DPYD (dihydropyrimidine dehydrogenase)
- ZBTB38 (zinc finger and BTB domain containing 38)
- EGR1 (early growth response 1)
- TFPI2 (tissue factor pathway inhibitor 2)
- HSPD1 (heat shock protein family D (Hsp60) member 1)
- RPL19 (ribosomal protein L19)
- CDC42BPA (CDC42 binding protein kinase alpha)
- RPL11 (ribosomal protein L11)
- ADGRB3 (adhesion G protein-coupled receptor B3)
- CALM1 (calmodulin 1)
- IFIT2 (interferon induced protein with tetratricopeptide repeats 2)
- RPS12 (ribosomal protein S12)
- STXBP5 (syntaxin binding protein 5)
- ATP5F1E (ATP synthase F1 subunit epsilon)
